Gene list: CPC008 HT29 6H-ncgc00182382-01-10.0
Species: Homo sapiens
Database: Enrichr library LINCS L1000 Chem Pert
Set type: genes differentially expressed after treatment with a drug or compound
Resource: https://clue.io/

Up-regulated or higher (57):
- AASS (aminoadipate-semialdehyde synthase)
- ABCA1 (ATP binding cassette subfamily A member 1)
- ADRA1A (adrenoceptor alpha 1A)
- AGRN (agrin)
- AKT3 (AKT serine/threonine kinase 3)
- ALDOB (aldolase, fructose-bisphosphate B)
- AP1M2 (adaptor related protein complex 1 subunit mu 2)
- APOBR (apolipoprotein B receptor)
- APOE (apolipoprotein E)
- B3GALT1 (beta-1,3-galactosyltransferase 1)
- BBS4 (Bardet-Biedl syndrome 4)
- BNC2 (basonuclin zinc finger protein 2)
- BSPRY (B-box and SPRY domain containing)
- C11ORF48
- CAPRIN1 (cell cycle associated protein 1)
- CAPZA2 (capping actin protein of muscle Z-line subunit alpha 2)
- CCR9 (C-C motif chemokine receptor 9)
- CD84 (CD84 molecule)
- CDHR1 (cadherin related family member 1)
- CENPC (centromere protein C)
- CMKLR1 (chemerin chemokine-like receptor 1)
- DICER1 (dicer 1, ribonuclease III)
- DTL (denticleless E3 ubiquitin protein ligase adapter)
- EML3 (EMAP like 3)
- EP300 (EP300 lysine acetyltransferase)
- ERLIN1 (ER lipid raft associated 1)
- FAM149B1 (family with sequence similarity 149 member B1)
- GAPVD1 (GTPase activating protein and VPS9 domains 1)
- GULP1 (GULP PTB domain containing engulfment adaptor 1)
- HEBP1 (heme binding protein 1)
- HLF (HLF transcription factor, PAR bZIP family member)
- HLTF (helicase like transcription factor)
- HOMER2 (homer scaffold protein 2)
- HSP90B1 (heat shock protein 90 beta family member 1)
- HSPH1 (heat shock protein family H (Hsp110) member 1)
- IFI44L (interferon induced protein 44 like)
- IGHM (immunoglobulin heavy constant mu)
- ITGA2B (integrin subunit alpha 2b)
- KCND3 (potassium voltage-gated channel subfamily D member 3)
- LOC100170939
- LYRM1 (LYR motif containing 1)
- MELK (maternal embryonic leucine zipper kinase)
- METTL4 (methyltransferase 4, N6-adenosine)
- MYO1F (myosin IF)
- NOC2L (NOC2 like nucleolar associated transcriptional repressor)
- PHGDH (phosphoglycerate dehydrogenase)
- PMM2 (phosphomannomutase 2)
- PROS1 (protein S)
- PTK2B (protein tyrosine kinase 2 beta)
- RAC2 (Rac family small GTPase 2)
- RPAP1 (RNA polymerase II associated protein 1)
- SH3BP5 (SH3 domain binding protein 5)
- SMC1A (structural maintenance of chromosomes 1A)
- SYNGR3 (synaptogyrin 3)
- TSPAN3 (tetraspanin 3)
- USP14 (ubiquitin specific peptidase 14)
- ZNF586 (zinc finger protein 586)

Down-regulated or lower (18):
ADK, ADM, ANAPC5, AP3S2, ARFGEF1, AURKA, B4GALT7, CAPN10, CTTN, CYP2A7, KIR3DL1, MAPKAPK2, NOS3, NUS1P3, PSMD10, RECK, SPAG7, TP53BP1
